Organism: Homo sapiens
Source: Enrichr library LINCS L1000 Chem Pert
Set type: genes differentially expressed after treatment with a drug or compound
Resource: https://clue.io/

Up-regulated or higher (44):
ADCK2 ALG8 APBA1 APMAP ARIH1 ATF5 ATP5MG BMP10 C1orf35 C5 CDK16 CDKN1B CEP170 CEP57 CGREF1 CLDN15 CPN2 CTSE CYP51A1 DBP DCPS DENR DLEC1 DMWD DNAH3
DNAJB5 DOCK6 EPOR FUT4 GADD45B GAS1 H4C6 HTR2C IGHM IL13RA1 ITGA2B KLHL26 KRT4 LRCH1 NUBP2 PAX8 PTK2B SLC14A2 TMPO

Down-regulated or lower (28):
- AAK1 (AP2 associated kinase 1)
- ABHD2 (abhydrolase domain containing 2, acylglycerol lipase)
- ADRA1A (adrenoceptor alpha 1A)
- ASIC2 (acid sensing ion channel subunit 2)
- BABAM2 (BRISC and BRCA1 A complex member 2)
- C11orf71 (chromosome 11 open reading frame 71)
- CHML (CHM like Rab escort protein)
- CRYGB (crystallin gamma B)
- CRYGC (crystallin gamma C)
- CRYZ (crystallin zeta)
- DDX3X (DEAD-box helicase 3 X-linked)
- DIRAS3 (DIRAS family GTPase 3)
- DNTTIP2 (deoxynucleotidyltransferase terminal interacting protein 2)
- EGFR (epidermal growth factor receptor)
- EIF4B (eukaryotic translation initiation factor 4B)
- INTS9 (integrator complex subunit 9)
- KCNQ2 (potassium voltage-gated channel subfamily Q member 2)
- KLHL21 (kelch like family member 21)
- MFNG (MFNG O-fucosylpeptide 3-beta-N-acetylglucosaminyltransferase)
- MYO1F (myosin IF)
- NPAS2 (neuronal PAS domain protein 2)
- NUS1P3 (NUS1 pseudogene 3)
- RAD9A (RAD9 checkpoint clamp component A)
- RECK (reversion inducing cysteine rich protein with kazal motifs)
- RRAGA (Ras related GTP binding A)
- STX1A (syntaxin 1A)
- TP53BP1 (tumor protein p53 binding protein 1)
- ZFAND5 (zinc finger AN1-type containing 5)

Gene set: CPC019 HA1E 6H-BRD-K80094086-10.0
